CPC016 A375 6H-BRD-A75409952 (wortmannin)-10.0
Homo sapiens, Enrichr library LINCS L1000 Chem Pert

Set type: genes differentially expressed after treatment with a drug or compound
Resource: https://clue.io/

Up-regulated or higher (92):
ZNF451, MTCL1, VAV3, C2orf68, PWP1, TP53, ATG10, ARHGEF15, CLEC4A, AQP1, NFATC3, EDEM2, CDKN2D, RUVBL1, SMC1A, PKP3, DHX9, BCL2L10, FGF8, CDC40, DHRS12, CROCC, HEG1, ADD1, ADAR,
SORBS3, AP4E1, RBM6, GABRA3, RAP1GAP, CFLAR, BCR, EIF1AX, AGO2, CLEC4M, NR3C1, CNMD, CLDN7, ART1, DACH1, BABAM2, CARMIL1, CYP3A43, AKT1, JPT2, SYK, NOSIP, PTK2B, TAOK2, NR0B1,
FAM53C, CCDC106, HESX1, EIF4E2, ERG, ATXN10, MPC2, TCERG1, ELAVL1, CACNG5, NNT, CHRNG, CLDN15, RHOV, CYP17A1, ARID1A, CAPN10, APPBP2, GLUL, BRS3, ATP5F1D, CHMP1B, DERA, PMM2, ALDH3A2,
NR0B2, DST, CDK17, ADSL, TMCO1, LIMCH1, EMC7, HSD17B11, CHRNA3, GTF2H2B, AKAP13, SYNGR3, CCL25, HSF1, CCND1, ATP2C1, DCUN1D4

Down-regulated or lower (48):
- ABCC6 (ATP binding cassette subfamily C member 6)
- ABCC8 (ATP binding cassette subfamily C member 8)
- ACAA1 (acetyl-CoA acyltransferase 1)
- ACKR4 (atypical chemokine receptor 4)
- ACOX1 (acyl-CoA oxidase 1)
- ADAM17 (ADAM metallopeptidase domain 17)
- AGGF1 (angiogenic factor with G-patch and FHA domains 1)
- AGPAT1 (1-acylglycerol-3-phosphate O-acyltransferase 1)
- AKAP13 (A-kinase anchoring protein 13)
- ALDH9A1 (aldehyde dehydrogenase 9 family member A1)
- APOA1 (apolipoprotein A1)
- ARHGAP25 (Rho GTPase activating protein 25)
- ASS1 (argininosuccinate synthase 1)
- BEX4 (brain expressed X-linked 4)
- BRD3OS (BRD3 opposite strand)
- CAPN10 (calpain 10)
- CASKIN2 (CASK interacting protein 2)
- CHD8 (chromodomain helicase DNA binding protein 8)
- CTNNA1 (catenin alpha 1)
- GRM5 (glutamate metabotropic receptor 5)
- GTF2E1 (general transcription factor IIE subunit 1)
- HRH3 (histamine receptor H3)
- HSPH1 (heat shock protein family H (Hsp110) member 1)
- HTR3A (5-hydroxytryptamine receptor 3A)
- HUNK (hormonally up-regulated Neu-associated kinase)
- IFT81 (intraflagellar transport 81)
- ITGA2 (integrin subunit alpha 2)
- JMJD7 (jumonji domain containing 7)
- KCNS3 (potassium voltage-gated channel modifier subfamily S member 3)
- KIAA0509
- KIF17 (kinesin family member 17)
- KRT31 (keratin 31)
- MELK (maternal embryonic leucine zipper kinase)
- NEU2 (neuraminidase 2)
- NIBAN1 (niban apoptosis regulator 1)
- NPAS2 (neuronal PAS domain protein 2)
- NRP1 (neuropilin 1)
- OR10J1 (olfactory receptor family 10 subfamily J member 1)
- PARM1 (prostate androgen-regulated mucin-like protein 1)
- PDLIM1 (PDZ and LIM domain 1)
- PIGB (phosphatidylinositol glycan anchor biosynthesis class B)
- PPP2R5D (protein phosphatase 2 regulatory subunit B'delta)
- SERPINA6 (serpin family A member 6)
- SMC4 (structural maintenance of chromosomes 4)
- SMYD3 (SET and MYND domain containing 3)
- SRCAP (Snf2 related CREBBP activator protein)
- TAF6 (TATA-box binding protein associated factor 6)
- TDRD3 (tudor domain containing 3)
